# CPC013 HA1E 6H-s1057-10.0

Organism: Homo sapiens
Source: Enrichr library LINCS L1000 Chem Pert
Set type: genes differentially expressed after treatment with a drug or compound
Resource: https://clue.io/

Up-regulated or higher (149):
- CCDC144A (coiled-coil domain containing 144A)
- APOE (apolipoprotein E)
- ANK2 (ankyrin 2)
- HIC2 (HIC ZBTB transcriptional repressor 2)
- CCL25 (C-C motif chemokine ligand 25)
- ITGBL1 (integrin subunit beta like 1)
- BCLAF1 (BCL2 associated transcription factor 1)
- SLC30A10 (solute carrier family 30 member 10)
- HNRNPAB (heterogeneous nuclear ribonucleoprotein A/B)
- CTBP2 (C-terminal binding protein 2)
- SYK (spleen associated tyrosine kinase)
- HIGD1B (HIG1 hypoxia inducible domain family member 1B)
- LHCGR (luteinizing hormone/choriogonadotropin receptor)
- HDAC6 (histone deacetylase 6)
- WASHC3 (WASH complex subunit 3)
- CCL5 (C-C motif chemokine ligand 5)
- AKR1C3 (aldo-keto reductase family 1 member C3)
- EMC7 (ER membrane protein complex subunit 7)
- GUF1 (GTP binding elongation factor GUF1)
- ATP2B3 (ATPase plasma membrane Ca2+ transporting 3)
- CSTB (cystatin B)
- HCK (HCK proto-oncogene, Src family tyrosine kinase)
- IFT81 (intraflagellar transport 81)
- BMP10 (bone morphogenetic protein 10)
- ARID5B (AT-rich interaction domain 5B)
- PLXDC1 (plexin domain containing 1)
- NOTCH1 (notch receptor 1)
- GTF2H2B (general transcription factor IIH subunit 2B (pseudogene))
- SLC29A1 (solute carrier family 29 member 1 (Augustine blood group))
- CFH (complement factor H)
- CLDN7 (claudin 7)
- ZNF83 (zinc finger protein 83)
- KIF5C (kinesin family member 5C)
- AKR1A1 (aldo-keto reductase family 1 member A1)
- ALDH18A1 (aldehyde dehydrogenase 18 family member A1)
- ERC2 (ELKS/RAB6-interacting/CAST family member 2)
- CARMIL1 (capping protein regulator and myosin 1 linker 1)
- EIF4E (eukaryotic translation initiation factor 4E)
- GAPDH (glyceraldehyde-3-phosphate dehydrogenase)
- VEGFA (vascular endothelial growth factor A)
- DHRS7 (dehydrogenase/reductase 7)
- DLEC1 (DLEC1 cilia and flagella associated protein)
- KCND3 (potassium voltage-gated channel subfamily D member 3)
- NPTN (neuroplastin)
- IL12A (interleukin 12A)
- ATP2B2 (ATPase plasma membrane Ca2+ transporting 2)
- BCL10 (BCL10 immune signaling adaptor)
- WFDC8 (WAP four-disulfide core domain 8)
- FLJ42627 (uncharacterized LOC645644)
- ATG10 (autophagy related 10)
- NAP1L1 (nucleosome assembly protein 1 like 1)
- POLD4 (DNA polymerase delta 4, accessory subunit)
- RAP1GAP (RAP1 GTPase activating protein)
- TFPI (tissue factor pathway inhibitor)
- SERPINA6 (serpin family A member 6)
- CEP85 (centrosomal protein 85)
- ILK (integrin linked kinase)
- CCR9 (C-C motif chemokine receptor 9)
- KIF2C (kinesin family member 2C)
- LOC145678
- RNASEH2A (ribonuclease H2 subunit A)
- MNAT1 (MNAT1 component of CDK activating kinase)
- JPT2 (Jupiter microtubule associated homolog 2)
- SLC14A2 (solute carrier family 14 member 2)
- SMC1A (structural maintenance of chromosomes 1A)
- EZH1 (enhancer of zeste 1 polycomb repressive complex 2 subunit)
- RAB3GAP1 (RAB3 GTPase activating protein catalytic subunit 1)
- RFPL2 (ret finger protein like 2)
- HMX1 (H6 family homeobox 1)
- HDGFL3 (HDGF like 3)
- CD244 (CD244 molecule)
- PLS1 (plastin 1)
- PPP1R14B (protein phosphatase 1 regulatory inhibitor subunit 14B)
- ABCA6 (ATP binding cassette subfamily A member 6)
- MYG1 (MYG1 exonuclease)
- ASMTL (acetylserotonin O-methyltransferase like)
- PLXNA1 (plexin A1)
- ATXN10 (ataxin 10)
- PTK2B (protein tyrosine kinase 2 beta)
- SLC22A1 (solute carrier family 22 member 1)
- ARHGEF3 (Rho guanine nucleotide exchange factor 3)
- HLF (HLF transcription factor, PAR bZIP family member)
- SLC3A2 (solute carrier family 3 member 2)
- NRIP3 (nuclear receptor interacting protein 3)
- MVB12B (multivesicular body subunit 12B)
- CCHCR1 (coiled-coil alpha-helical rod protein 1)
- COL1A1 (collagen type I alpha 1 chain)
- FAIM (Fas apoptotic inhibitory molecule)
- AQP1 (aquaporin 1 (Colton blood group))
- ATP2C1 (ATPase secretory pathway Ca2+ transporting 1)
- ARIH1 (ariadne RBR E3 ubiquitin protein ligase 1)
- GYG2 (glycogenin 2)
- GPR137 (G protein-coupled receptor 137)
- ADCYAP1 (adenylate cyclase activating polypeptide 1)
- CA4 (carbonic anhydrase 4)
- UBQLN2 (ubiquilin 2)
- NOLC1 (nucleolar and coiled-body phosphoprotein 1)
- ABCA5 (ATP binding cassette subfamily A member 5)
- PLSCR2 (phospholipid scramblase 2)
- LOXL3 (lysyl oxidase like 3)
- IFNGR1 (interferon gamma receptor 1)
- CEBPD (CCAAT enhancer binding protein delta)
- SH3BP5 (SH3 domain binding protein 5)
- NR0B2 (nuclear receptor subfamily 0 group B member 2)
- PNMA2 (PNMA family member 2)
- FPGS (folylpolyglutamate synthase)
- BCKDK (branched chain keto acid dehydrogenase kinase)
- BCL2L10 (BCL2 like 10)
- ZNF768 (zinc finger protein 768)
- LAMB1 (laminin subunit beta 1)
- HSD17B11 (hydroxysteroid 17-beta dehydrogenase 11)
- UTP14A (UTP14A small subunit processome component)
- CEP72 (centrosomal protein 72)
- GNAT1 (G protein subunit alpha transducin 1)
- AKIRIN2-AS1
- NQO2 (N-ribosyldihydronicotinamide:quinone dehydrogenase 2)
- EAPP (E2F associated phosphoprotein)
- CCDC15 (coiled-coil domain containing 15)
- KCNS3 (potassium voltage-gated channel modifier subfamily S member 3)
- NUP62 (nucleoporin 62)
- ZNF821 (zinc finger protein 821)
- TM4SF1 (transmembrane 4 L six family member 1)
- ATP5F1D (ATP synthase F1 subunit delta)
- NRF1 (nuclear respiratory factor 1)
- MCM3 (minichromosome maintenance complex component 3)
- AZIN1 (antizyme inhibitor 1)
- LAMA2 (laminin subunit alpha 2)
- NOSIP (nitric oxide synthase interacting protein)
- EPB41L3 (erythrocyte membrane protein band 4.1 like 3)
- GINS4 (GINS complex subunit 4)
- AGO2 (argonaute RISC catalytic component 2)
- APOO (apolipoprotein O)
- SRC (SRC proto-oncogene, non-receptor tyrosine kinase)
- MAPRE3 (microtubule associated protein RP/EB family member 3)
- EIF4E2 (eukaryotic translation initiation factor 4E family member 2)
- PTGES (prostaglandin E synthase)
- PWP1 (PWP1 homolog, endonuclein)
- ARHGAP19 (Rho GTPase activating protein 19)
- KAT6A (lysine acetyltransferase 6A)
- KIF5B (kinesin family member 5B)
- AKR1B1 (aldo-keto reductase family 1 member B)
- LHX1 (LIM homeobox 1)
- CERS4 (ceramide synthase 4)
- GYS1 (glycogen synthase 1)
- ITGA2B (integrin subunit alpha 2b)
- TRPM3 (transient receptor potential cation channel subfamily M member 3)
- CCR6 (C-C motif chemokine receptor 6)
- ATP11A (ATPase phospholipid transporting 11A)
- FSCN1 (fascin actin-bundling protein 1)

Down-regulated or lower (70):
- ACOX1 (acyl-CoA oxidase 1)
- MAPKAPK2 (MAPK activated protein kinase 2)
- CLUL1 (clusterin like 1)
- ANKFY1 (ankyrin repeat and FYVE domain containing 1)
- BLK (BLK proto-oncogene, Src family tyrosine kinase)
- ALDOA (aldolase, fructose-bisphosphate A)
- NPEPL1 (aminopeptidase like 1)
- LMF2 (lipase maturation factor 2)
- RECK (reversion inducing cysteine rich protein with kazal motifs)
- ARHGAP25 (Rho GTPase activating protein 25)
- ELOC (elongin C)
- ANAPC5 (anaphase promoting complex subunit 5)
- FXYD6 (FXYD domain containing ion transport regulator 6)
- ABHD2 (abhydrolase domain containing 2, acylglycerol lipase)
- NGRN (neugrin, neurite outgrowth associated)
- ALDH9A1 (aldehyde dehydrogenase 9 family member A1)
- DDX3X (DEAD-box helicase 3 X-linked)
- CCHCR1 (coiled-coil alpha-helical rod protein 1)
- HSPH1 (heat shock protein family H (Hsp110) member 1)
- GRM8 (glutamate metabotropic receptor 8)
- AMBN (ameloblastin)
- IFNAR1 (interferon alpha and beta receptor subunit 1)
- AK2 (adenylate kinase 2)
- ADD3 (adducin 3)
- HNRNPH2 (heterogeneous nuclear ribonucleoprotein H2)
- CYP1A1 (cytochrome P450 family 1 subfamily A member 1)
- AOX1 (aldehyde oxidase 1)
- CCDC59 (coiled-coil domain containing 59)
- CUL9 (cullin 9)
- AICDA (activation induced cytidine deaminase)
- GRB10 (growth factor receptor bound protein 10)
- BGN (biglycan)
- IGF2R (insulin like growth factor 2 receptor)
- COPB2 (coat protein complex I subunit beta 2)
- CACNA1I (calcium voltage-gated channel subunit alpha1 I)
- CEP135 (centrosomal protein 135)
- LYRM1 (LYR motif containing 1)
- TBC1D15 (TBC1 domain family member 15)
- GAB2 (GRB2 associated binding protein 2)
- ATF7IP (activating transcription factor 7 interacting protein)
- DCAF6 (DDB1 and CUL4 associated factor 6)
- CYP4B1 (cytochrome P450 family 4 subfamily B member 1)
- ALMS1 (ALMS1 centrosome and basal body associated protein)
- CHIC2 (cysteine rich hydrophobic domain 2)
- TP53BP1 (tumor protein p53 binding protein 1)
- NRIP1 (nuclear receptor interacting protein 1)
- CEBPB (CCAAT enhancer binding protein beta)
- IGSF3 (immunoglobulin superfamily member 3)
- DAZAP1 (DAZ associated protein 1)
- APOL5 (apolipoprotein L5)
- C6orf62 (chromosome 6 open reading frame 62)
- KRT31 (keratin 31)
- ITCH (itchy E3 ubiquitin protein ligase)
- HNRNPL (heterogeneous nuclear ribonucleoprotein L)
- ADCK2 (aarF domain containing kinase 2)
- CST1 (cystatin SN)
- C11orf71 (chromosome 11 open reading frame 71)
- FEV (FEV transcription factor, ETS family member)
- DLK2 (delta like non-canonical Notch ligand 2)
- PIK3R4 (phosphoinositide-3-kinase regulatory subunit 4)
- FGF2 (fibroblast growth factor 2)
- CXCR3 (C-X-C motif chemokine receptor 3)
- CAMLG (calcium modulating ligand)
- DNAH3 (dynein axonemal heavy chain 3)
- APLNR (apelin receptor)
- NUS1P3 (NUS1 pseudogene 3)
- DOCK6 (dedicator of cytokinesis 6)
- CENPN (centromere protein N)
- CLEC1B (C-type lectin domain family 1 member B)
- CD27 (CD27 molecule)
